# GPR107 knockdown 96h HCC515

Organism: Homo sapiens
Source: Enrichr library L1000 Kinase and GPCR Perturbations
Set type: genes differentially expressed after knockdown, knockout, mutation or overexpression of the named gene
Resource: https://clue.io/

Up-regulated or higher (300):
AAK1, AASDHPPT, AATF, ABCG5, ACBD4, ACTG1, ADAM2, ADAMTSL4, AFF4, ANKMY1, AP1M2, ARF1, ARGLU1, ARHGEF17, ARID5B, ASAP2, ATG5, ATP2B3, ATRX, ATXN3, AVPR1B, BCAR3, BCL2, BEGAIN, BLK,
BMP2K, BORA, C10orf95, CA5A, CACNG1, CALB2, CCND3, CCNP, CDC34, CEACAM5, CENPA, CENPC, CLSTN3, CMKLR2, CNIH1, CNNM1, COA7, COX7A1, CPLANE2, CPT1A, CREBZF, CRYM, CRYZ, CSNK1G2, CTDSP1,
CTIF, CWC25, DCLK2, DDR1-DT, DDX1, DEF6, DGAT1, DHDDS, DIO3, DLGAP1, DLL3, DNAH2, DNAJA2, DPY19L2P2, DROSHA, DYRK3, EDN2, EHHADH, EIF2B4, EIF5A, EPAS1, EPHA1, EXTL1, F10, FABP2,
FAM174B, FCGBP, FCGR1A, FGF8, FH, FLJ13224, FLJ21369, FOSB, FOXD2, FOXL1, FUT7, GABARAPL3, GABRG2, GAMT, GCKR, GDNF, GEMIN7, GH2, GLP2R, GNAL, GNB5, GNPTAB, GPAA1, GPR143, GPR161,
GREB1L, GSTZ1, GTF3C4, GVINP1, H4C7, HDAC6, HERC6, HIC2, HLA-DMA, HMMR, HRH3, HS6ST1, HSD17B14, HSD3B1, HSPA2, HTN3, HTR5A, IER5, IGH, IKZF1, IL27RA, IL5RA, INCENP, INSL5, INTS7,
ITGA9, ITGB1, KCNK13, KIAA0509, KIDINS220, KREMEN2, LFNG, LILRP2, LINC00328, LMTK2, LOC100130741, LOC100131532, LOC100287590, LOC647070, LRRC1, LRRN2, LSS, LTBP2, LZTS1, LZTS3, MANBA, MAP2K7, MAP3K13, MAP3K14, MAP3K4,
MAPK11, MBD2, MGAT3, MICU1, MLH1, MOS, MRGBP, MRM2, MSH3, MTNAP1, MUC3B, MXRA8, MYEF2, MYH6, NAGK, NANS, NCOA2, NEURL1, NIPBL, NOP14, NPHS2, NPM1, NRDE2, NRIP2, NSF,
NSL1, NUDCD3, NUDT13, ODF2, OR3A2, OSBPL7, OXCT1, OXSR1, PANK2, PAOX, PCCB, PCNX1, PDAP1, PDGFRB, PECAM1, PGAM2, PHC3, PJA1, PLCH1, PLCH2, PLEKHJ1, PMS2P3, PMS2P5, POTEKP, PPAN,
PPARA, PPIEL, PPM1F, PPP6C, PRKACA, PRM1, PRSS23, PRX, PSD4, PSMD12, PTGS2, PTPN21, PUDP, PVT1, PYGO1, RAB17, RAB7A, RASA3, RASAL2, RAX, RECQL5, RFC2, RFPL2, RIN3, RNASET2,
RNF170, RNF44, ROCK2, RPL35A, RPS2P45, RRAS, RRP12, RUFY3, SCN1B, SCN2B, SFI1, SHH, SIGMAR1, SIK3, SIX5, SLC12A4, SLC1A5, SLC39A9, SLC3A2, SLC49A3, SLC8B1, SMARCA4, SNORA21, SPI1, SPTLC2,
SSTR1, ST8SIA5, STAG2, STAMBP, STARD8, STK10, STUM, SUPT20H, SYNGR3, TAS2R9, TBX5, TCP10L, TEX28, THEMIS2, TMEM185B, TMEM74B, TMEM97, TNFRSF13B, TNFRSF1B, TNXB, TP53, TP53I11, TPCN1, TRIM15, TTC39A,
TXNL1, UBAP2L, UBE2G2, UBE2L3, UBP1, UGCG, VENTX, VIPAS39, WFS1, WWC1, XPO1, XYLT2, ZBTB18, ZC3H14, ZDHHC3, ZFC3H1, ZFP64, ZFTRAF1, ZFX, ZIC4, ZMAT5, ZNF160, ZNF197, ZNF280B, ZSWIM1

Down-regulated or lower (300):
ASF1A, SLC35D1, MIER2, ADAM18, AGO3, PARP16, CETN1, PDLIM4, PGK2, CDC40, SYNGR4, TBX1, CD6, EMILIN2, TIMP1, ADAM20, GCM1, PPP2CB, SPATA2, SNX13, RGCC, FANCL, EDEM2, SLC25A10, TAS2R7,
RABL6, HMGXB4, TRPC2, CSRP1, CLEC1A, IFNA10, CCAR2, RELA, FBXO22, SOCS7, GAL, SLC3A1, KDM5B, NPFF, CAMK2B, TTLL4, CCDC25, XPA, PRM2, LOC100128640, RAB3GAP2, FAM234B, BPY2, TMSB15B, PCBP2,
IFT38, MSRB1, CD7, RAD17, NEK4, ING3, DRICH1, HPN, KIAA0408, ABT1, DSTNP2, PTPN9, MPI, GDF15, GNAT3, LAPTM5, CDC23, SENP3, CCSER2, MYO15A, NPHP4, HTRA2, ARK2N, NCSTN, CEBPB,
C1orf105, ABCA4, RBMY2FP, UBXN6, LIM2, MYO10, GLRA1, TBC1D29P, DNAJC8, ZNF274, IL22, TACR3, THUMPD2, TMEM53, RAP1GDS1, ADCY1, ELANE, UPK3A, TPT1, ADGRE3, C14ORF56, NRXN3, ABCC10, TFAP2B, TRMO,
SLC16A8, IST1, EVPL, PGAP4, KRT37, SMG6, YARS2, BTNL2, OR1F2P, ZBTB39, TUSC3, ERICH1, ZNF669, MYCN, DNAJB14, CYP7B1, PEX3, RASGRF1, EXO5, FKBP4, VPS33B, TUFM, KLHL25, MCM3, MUC8,
HOXB13, DTNB, TACR1, TRAPPC9, DOP1A, NBR1, PARVB, ANKRD26, LTC4S, ATP12A, ZNF391, NOL9, COASY, BNIP1, CHRNE, NPTX2, CARD8, CFAP70, COPS7B, KRT83, LOC100129361, AZU1, POLR2I, GPR87, LDLRAD4,
RPS10, TNK2, NRP2, RNF185, KRT7, RPS27, MUM1, TMED1, PTPN7, GUCY1B2, ATG13, DENND1B, AUNIP, NRF1, RFWD3, OCM2, MAS1, IER3, POLR1HASP, OR2H1, DDAH1, ILF3, GTF2H2B, SNRPB2, DICER1,
HLA-G, SLCO3A1, THRB, GLMN, PJA2, IREB2, IL7, GPR137B, SNTG2, ADH1A, TRPC7, TRIM26, CSTA, MR1, MAB21L4, JPH2, MAPK1IP1L, FAM149A, SAP30, PDS5A, PIKFYVE, NUDT7, SNX4, FNTA, MRPL9,
ZNF446, RPL30, LY96, ATXN3L, KIR2DL5A, LOC282997, NUP54, MATN1, TXNRD1, SPATA1, NPBWR2, ACOX3, BFSP2, DFFB, TRAPPC14, USH2A, GPR75, CHRNB3, AARSD1, OTUD7B, HCG26, ZFHX3, HACD3, NCLN, KRT18,
CYLD, IFT56, ARID1A, ARHGEF12, MLLT1, DDX47, BARX1, SMUG1, PHF20L1, AKAP3, SFSWAP, KDM4A, NTN1, PGLYRP1, PLXDC1, DIPK2B, RPLP0, CMA1, DYNC2H1, HMGB1, GNRHR, DVL3, TNP2, COPG2IT1, PLOD2,
PGAM1, EYA3, KIR2DS5, RPL27, RND3, MT4, PSMD2, INE1, MECOM, MTCH1, TOB2, NUP88, HNRNPK, COX7A2, DCAF4, LOC441601, CTLA4, MRPS14, ELF2, SMCHD1, GINS3, MAGEC3, KDM7A, PDK2, TUBB1,
IVD, GPR32, AGPAT3, C1orf50, EML2, EGLN3, ZNF562, CRHR1, UTP25, VIM, CABP5, SIRT4, MROH7, CCIN, GLI2, GPATCH4, NRIP3, LEFTY2, CCR8, ODAD2, KCNC3, CST8, OBSCN, ZNF35, OPRL1
